Set: Larotrectinib sulfate_AsPC-1
Species: Homo sapiens
Database: Harmonizome dataset Tahoe Therapeutics Tahoe 100M Perturbation Atlas
Description: Larotrectinib sulfate perturbation in AsPC-1 cell line (Tahoe Therapeutics)
Set type: drug perturbation
Association: gene-drug perturbation associations by differential expression of gene following drug perturbation
Measurement: gene expression by RNA-seq

Increased expression (100):
- AKAP12 (A-kinase anchoring protein 12)
- FLNB (filamin B)
- ITGA2 (integrin subunit alpha 2)
- ERRFI1 (ERBB receptor feedback inhibitor 1)
- VCAN (versican)
- AHNAK (AHNAK nucleoprotein)
- EFNA5 (ephrin A5)
- SPTBN1 (spectrin beta, non-erythrocytic 1)
- DOCK5 (dedicator of cytokinesis 5)
- DCBLD2 (discoidin, CUB and LCCL domain containing 2)
- SMAD3 (SMAD family member 3)
- PSD3 (pleckstrin and Sec7 domain containing 3)
- MYH9 (myosin heavy chain 9)
- GRB10 (growth factor receptor bound protein 10)
- EGFR (epidermal growth factor receptor)
- SLC5A3 (solute carrier family 5 member 3)
- MAP4K4 (mitogen-activated protein kinase kinase kinase kinase 4)
- MYOF (myoferlin)
- ZEB1 (zinc finger E-box binding homeobox 1)
- TRIO (trio Rho guanine nucleotide exchange factor)
- ITGA6 (integrin subunit alpha 6)
- NFAT5 (nuclear factor of activated T cells 5)
- FAM107B (family with sequence similarity 107 member B)
- ASAP2 (ArfGAP with SH3 domain, ankyrin repeat and PH domain 2)
- UACA (uveal autoantigen with coiled-coil domains and ankyrin repeats)
- HSPA8 (heat shock protein family A (Hsp70) member 8)
- FGD6 (FYVE, RhoGEF and PH domain containing 6)
- CORO1C (coronin 1C)
- ITGB1 (integrin subunit beta 1)
- CAPRIN2 (caprin family member 2)
- HNRNPA2B1 (heterogeneous nuclear ribonucleoprotein A2/B1)
- HMGA2 (high mobility group AT-hook 2)
- DSPP (dentin sialophosphoprotein)
- MACF1 (microtubule actin crosslinking factor 1)
- VCL (vinculin)
- CDCP1 (CUB domain containing protein 1)
- NDRG1 (N-myc downstream regulated 1)
- THSD4 (thrombospondin type 1 domain containing 4)
- NPM1 (nucleophosmin 1)
- PALM2AKAP2 (PALM2 and AKAP2 fusion)
- KIRREL1 (kirre like nephrin family adhesion molecule 1)
- RICTOR (RPTOR independent companion of MTOR complex 2)
- TBC1D8 (TBC1 domain family member 8)
- ASPH (aspartate beta-hydroxylase)
- NEK7 (NIMA related kinase 7)
- ARHGAP42 (Rho GTPase activating protein 42)
- CEACAM1 (CEA cell adhesion molecule 1)
- PDE4D (phosphodiesterase 4D)
- LMO7 (LIM domain 7)
- SQSTM1 (sequestosome 1)
- ITPRID2 (ITPR interacting domain containing 2)
- JMJD1C (jumonji domain containing 1C)
- BCAR3 (BCAR3 adaptor protein, NSP family member)
- DDX60L (DExD/H-box 60 like)
- UBA6 (ubiquitin like modifier activating enzyme 6)
- EIF4G2 (eukaryotic translation initiation factor 4 gamma 2)
- NALF1 (NALCN channel auxiliary factor 1)
- PARD3 (par-3 family cell polarity regulator)
- BCL2L1 (BCL2 like 1)
- CRIM1 (cysteine rich transmembrane BMP regulator 1)
- DSCAM (DS cell adhesion molecule)
- RESF1 (retroelement silencing factor 1)
- RPS2 (ribosomal protein S2)
- STK39 (serine/threonine kinase 39)
- BNIP3L (BCL2 interacting protein 3 like)
- FAM3C (FAM3 metabolism regulating signaling molecule C)
- PLEC (plectin)
- MPRIP (myosin phosphatase Rho interacting protein)
- FMNL2 (formin like 2)
- KCNK1 (potassium two pore domain channel subfamily K member 1)
- FNDC3B (fibronectin type III domain containing 3B)
- CDC42BPB (CDC42 binding protein kinase beta)
- SLTM (SAFB like transcription modulator)
- ARRDC3 (arrestin domain containing 3)
- NCKAP1 (NCK associated protein 1)
- BHLHE40 (basic helix-loop-helix family member e40)
- ARHGAP29 (Rho GTPase activating protein 29)
- PTK2B (protein tyrosine kinase 2 beta)
- ABTB3 (ankyrin repeat and BTB domain containing 3)
- IMMP2L (inner mitochondrial membrane peptidase subunit 2)
- ANO6 (anoctamin 6)
- ADAM19 (ADAM metallopeptidase domain 19)
- EPB41L2 (erythrocyte membrane protein band 4.1 like 2)
- AHNAK2 (AHNAK nucleoprotein 2)
- CCNY (cyclin Y)
- ARHGAP5 (Rho GTPase activating protein 5)
- KLF7 (KLF transcription factor 7)
- CAB39 (calcium binding protein 39)
- UBR5 (ubiquitin protein ligase E3 component n-recognin 5)
- FAT1 (FAT atypical cadherin 1)
- APLP2 (amyloid beta precursor like protein 2)
- SEPTIN10 (septin 10)
- BRIP1 (BRCA1 interacting DNA helicase 1)
- TUFT1 (tuftelin 1)
- MED13L (mediator complex subunit 13L)
- EEF1A1 (eukaryotic translation elongation factor 1 alpha 1)
- DGKD (diacylglycerol kinase delta)
- DUSP4 (dual specificity phosphatase 4)
- OGA (O-GlcNAcase)
- PTPRR (protein tyrosine phosphatase receptor type R)

Decreased expression (100):
- TMSB10 (thymosin beta 10)
- DHRS9 (dehydrogenase/reductase 9)
- ARPC1A (actin related protein 2/3 complex subunit 1A)
- F3 (coagulation factor III, tissue factor)
- HMGA1 (high mobility group AT-hook 1)
- RABGEF1 (RAB guanine nucleotide exchange factor 1)
- MUC17 (mucin 17, cell surface associated)
- ARPC1B (actin related protein 2/3 complex subunit 1B)
- SMURF1 (SMAD specific E3 ubiquitin protein ligase 1)
- TPT1 (tumor protein, translationally-controlled 1)
- GAPDH (glyceraldehyde-3-phosphate dehydrogenase)
- PTMA (prothymosin alpha)
- KLK10 (kallikrein related peptidase 10)
- PABPC1 (poly(A) binding protein cytoplasmic 1)
- TMBIM1 (transmembrane BAX inhibitor motif containing 1)
- FTH1 (ferritin heavy chain 1)
- BAIAP2L1 (BAR/IMD domain containing adaptor protein 2 like 1)
- PDXDC1 (pyridoxal dependent decarboxylase domain containing 1)
- GFPT1 (glutamine--fructose-6-phosphate transaminase 1)
- SEC31A (SEC31 homolog A, COPII component)
- EGR1 (early growth response 1)
- MXD1 (MAX dimerization protein 1)
- VIM (vimentin)
- CEACAM5 (CEA cell adhesion molecule 5)
- PERP (p53 apoptosis effector related to PMP22)
- MORF4L2 (mortality factor 4 like 2)
- S100A6 (S100 calcium binding protein A6)
- LAMB3 (laminin subunit beta 3)
- AKAP9 (A-kinase anchoring protein 9)
- TXNIP (thioredoxin interacting protein)
- TAX1BP1 (Tax1 binding protein 1)
- CALU (calumenin)
- ARF4 (ARF GTPase 4)
- TRRAP (transformation/transcription domain associated protein)
- ARL6IP1 (ARL6 interacting reticulophagy regulator 1)
- GOLGA4 (golgin A4)
- BLZF1 (basic leucine zipper nuclear factor 1)
- HERC4 (HECT and RLD domain containing E3 ubiquitin protein ligase 4)
- S100A10 (S100 calcium binding protein A10)
- CEACAM6 (CEA cell adhesion molecule 6)
- RAB2A (RAB2A, member RAS oncogene family)
- SACK1A (scaffolding CK1 anchoring protein A)
- FTL (ferritin light chain)
- ERO1A (endoplasmic reticulum oxidoreductase 1 alpha)
- S100A11 (S100 calcium binding protein A11)
- COG5 (component of oligomeric golgi complex 5)
- S100A4 (S100 calcium binding protein A4)
- GNAS (GNAS complex locus)
- SPAG9 (sperm associated antigen 9)
- LY6E (lymphocyte antigen 6 family member E)
- ACBD3 (acyl-CoA binding domain containing 3)
- PGK1 (phosphoglycerate kinase 1)
- LOC112694756 (uncharaterized LOC112694756)
- ZCCHC7 (zinc finger CCHC-type containing 7)
- SRP54 (signal recognition particle 54)
- COPA (coat protein complex I subunit alpha)
- SPDYA (speedy/RINGO cell cycle regulator family member A)
- HM13 (histocompatibility minor 13)
- EXT1 (exostosin glycosyltransferase 1)
- P4HB (prolyl 4-hydroxylase subunit beta)
- RAB7A (RAB7A, member RAS oncogene family)
- P4HA1 (prolyl 4-hydroxylase subunit alpha 1)
- BIRC6 (baculoviral IAP repeat containing 6)
- PPDPF (pancreatic progenitor cell differentiation and proliferation factor)
- SEC24A (SEC24 homolog A, COPII component)
- ANKIB1 (ankyrin repeat and IBR domain containing 1)
- HDLBP (high density lipoprotein binding protein)
- B2M (beta-2-microglobulin)
- ZSWIM6 (zinc finger SWIM-type containing 6)
- ARPC2 (actin related protein 2/3 complex subunit 2)
- INPP4B (inositol polyphosphate-4-phosphatase type II B)
- SLC35F3 (solute carrier family 35 member F3)
- JUP (junction plakoglobin)
- CALM2 (calmodulin 2)
- PMM2 (phosphomannomutase 2)
- EIF1 (eukaryotic translation initiation factor 1)
- HSP90B1 (heat shock protein 90 beta family member 1)
- UBC (ubiquitin C)
- CDK13 (cyclin dependent kinase 13)
- RAB1A (RAB1A, member RAS oncogene family)
- COPB1 (coat protein complex I subunit beta 1)
- FBXO11 (F-box protein 11)
- RRBP1 (ribosome binding protein 1)
- VDAC1 (voltage dependent anion channel 1)
- RPS6KC1 (ribosomal protein S6 kinase C1)
- ARIH1 (ariadne RBR E3 ubiquitin protein ligase 1)
- LAMA4 (laminin subunit alpha 4)
- MON2 (MON2 regulator of endosome-to-Golgi trafficking)
- IGFBP3 (insulin like growth factor binding protein 3)
- CHCHD2 (coiled-coil-helix-coiled-coil-helix domain containing 2)
- EMP1 (epithelial membrane protein 1)
- UBE2H (ubiquitin conjugating enzyme E2 H)
- PKM (pyruvate kinase M1/2)
- ANXA2 (annexin A2)
- ANKHD1 (ankyrin repeat and KH domain containing 1)
- CD9 (CD9 molecule)
- USP15 (ubiquitin specific peptidase 15)
- MAP1LC3B (microtubule associated protein 1 light chain 3 beta)
- CCNK (cyclin K)
- YWHAZ (tyrosine 3-monooxygenase/tryptophan 5-monooxygenase activation protein zeta)
